Organism: Homo sapiens
Source: Harmonizome dataset LINCS L1000 CMAP Signatures of Differentially Expressed Genes for Small Molecules
Set type: small molecule perturbation
Association: gene-small molecule associations by differential expression of gene following small molecule perturbation
Measurement: gene expression by L1000 assay

Increased expression (89):
KLHDC2, PIK3R1, FTH1, PAH, HP, HMOX1, RGS2, AGT, TMT1A, TMEM97, SC5D, ABHD4, GATM, GDPD5, MINDY1, IFIT1, AKR1C3, HLA-B, YPEL5, 1060P11.3, RXRA, LGALS2, CX3CR1, ACAA1, MSMO1,
LMO2, PBLD, NPC2, PDLIM1, PDZK1IP1, TNS3, GLUL, DEFB1, C5, EPHX1, MAF, TSKU, GSTA1, AKR1C2, HLA-DQA1, TBX2, ALAD, C1orf115, FEZ1, CYP1B1, FABP1, FADS1, CFB, SEMA5A, FADS2,
PRKCA, CDO1, ID4, SLC4A4, APOM, MVP, FAM117A, AKR1C1, CEBPA, HSDL2, LYPD1, TST, SCD, QPRT, CAT, PDZK1, GSTA4, BHMT, KNG1, APOC3, HMGCS1, ALDH6A1, CES1, HOXA5, PFKL,
SLC7A7, PCK1, ALDOB, ARMCX2, HDAC6, DHCR7, PRKAG2, ID2, ACSF2, PECR, DBI, FOXO4, PIPOX, SERPINA1

Decreased expression (83):
AKAP12, ANXA3, AREG, BAZ1A, CCDC86, CCN1, CCN2, CD200, CD24, CD55, CEACAM6, CEMIP2, COL10A1, CTPS1, CXCL13, CXCL8, CYCS, DPH2, DUSP5, DUSP6, ELK3, ENC1, EPHA2, ERG, FAM3C,
FHL2, FILIP1L, FOSL1, GALNT7, GCNT3, GLRX, GPRC5A, HBEGF, HES1, HK2, HMGA1, HOPX, ICAM1, IER3, IGHM, IGKV4-1, INPP1, ITGB5, ITPR1, KRT18, L1CAM, LIF, LUM, MAFF, MLLT11,
MUC5AC, MYC, NNMT, NOP16, NT5DC2, PDAP1, PDLIM3, PELO, PHLDA1, PHLDA2, PLAT, POU2AF1, PTGER2, RGCC, RGS5, RND3, RRM2, S100P, SERPINE1, SLC12A2, SLC16A3, SLC25A32, SLCO4A1, SOX4, SPTBN1,
TGFBR2, THBS1, THBS2, TM4SF1, TSPAN5, TSR1, VCAN, YBX3

Set: BRD-K12343256_trametinib_HEPG2_24_h_3.33_um
